Organism: Homo sapiens
Source: Harmonizome dataset LINCS L1000 CMAP Chemical Perturbation Consensus Signatures
Set type: small molecule perturbation
Association: gene-small molecule associations by differential expression of gene following small molecule perturbation
Measurement: gene expression by L1000 assay

Increased expression (8):
- PAK1 (p21 (RAC1) activated kinase 1)
- GOLIM4 (golgi integral membrane protein 4)
- EIF4E (eukaryotic translation initiation factor 4E)
- KRT31 (keratin 31)
- TFF3 (trefoil factor 3)
- TM7SF3 (transmembrane 7 superfamily member 3)
- RAB28 (RAB28, member RAS oncogene family)
- KCTD14 (potassium channel tetramerization domain containing 14)

Decreased expression (14):
SRC VPS28 ATP6V1D GDPD3 PSMF1 SEMA6C ZNF646 MOGAT2 SLC29A3 DGAT1 PNPLA2 INHA GP1BB CHIT1

Set: BRD-K96345282
